# MGS1440 Murine quad 2w hypoxia v control GSE9400

Organism: Mus musculus
Source: Enrichr library SysMyo Muscle Gene Sets
Set type: genes differentially expressed in disease samples or models against controls
Resource: http://sys-myo.rhcloud.com/

Down-regulated or lower (190):
2310040G24Rik, 2310065F04Rik, 2510009E07Rik, 6430571L13Rik, 9330159F19Rik, Abcd2, Abhd16a, Actr3b, Adcy9, Adss1, Afg1l, Agl, AI464131, Aimp2, Alad, Aldh1a2, Ampd1, Angptl1, Antkmt, Apeh, Aqp4, Asb10, Atl2, Atp1b2, Aurka,
Basp1, Bcs1l, Bpgm, C1s1, C2cd2, Calml4, Camk2g, Capn3, Casq1, Cd55, Chordc1, Cib2, Cited4, Cmbl, Col1a2, Col5a2, Col6a1, Col6a2, Col6a3, Coq10a, Cpq, Crtap, Crym, Cryz, Ctsc,
Cul5, Ddit4l, Decr1, Dpt, Dusp14, Eepd1, Efemp1, Egflam, Ehbp1l1, Emc9, Eml1, Eno3, Eya1, Fam131a, Fap, Fez2, Fmod, Fstl1, Golm1, Gpcpd1, Gpd1, Gpd2, Gsta4, Gstt1, H2-Aa,
H2-Ab1, Hhatl, Hjv, Homer1, Hps4, Idh3a, Itih5, Itm2a, Itpr1, Jak2, Jam2, Jph2, Kbtbd13, Kcna7, Kctd15, Ky, Laptm4b, Ldhd, Loxl2, Lrig1, Lrpprc, Lrrc38, Lrrc39, Lum, Lynx1,
Maf, Map2k6, Matn2, Mlf1, Mrln, Mrtfa, Msrb2, Msrb3, Mss51, Mtfp1, Ndn, Ndufaf5, Nek6, Neo1, Nrep, Ntmt2, Ociad2, P4ha1, Parp1, Parp16, Pcbp4, Pcolce, Pdpr, Perm1, Pfkfb1,
Pfkm, Pgm2, Phka1, Phkb, Phkg1, Pkdcc, Pla1a, Plpp7, Pnkd, Poglut3, Ppm1j, Prkab2, Prkg1, Prxl2b, Psme1, Pvalb, Pygm, Rasgrp3, Rdm1, Reep1, Retnla, Rpl3l, Rtn4, Rxrg, Scn4b,
Sdr39u1, Serpine2, Serpinf1, Sh3bgr, Sirt3, Slc37a4, Slc9a2, Smad3, Smarcd3, Smco1, Smox, Smtnl2, Smyd1, Snrnp25, Snrpn, Sspn, St8sia5, Stac3, Synm, Sypl2, Tbc1d19, Polk, Thbs4, Thy1, Tlcd3b,
Tle5, Tmem160, Tmem80, Tmod1, Tnxb, Tomm40l, Tpi1, Tppp, Tppp3, Trps1, Ube2n, Ufsp1, Usp13, Wfdc1, Wls

Study: GSE9400
